Set: Sodium Selenite-2 mg/kg in Water-Rat-Kidney-1d
Species: Rattus norvegicus
Database: Enrichr library DrugMatrix
Set type: genes differentially expressed in rat or human cells and tissues after a compound
Resource: https://ntp.niehs.nih.gov/drugmatrix/

Up-regulated or higher (382):
Aadat, Abca2, Abhd14a, Abhd14b, Acaa1b, Acaa2, Acadm, Acadvl, Acox1, Acta2, Acy1, Adcy3, Adh1c, Adhfe1, Adi1, Agpat1, Agrn, Agxt2, Ak3, Ak4, Akap17a, Akr1a1, Akr7a3, Aldh3a2, Aldh6a1,
Amhr2, Ammecr1l, Anapc2, Anp32e, Anpep, Apcs, Apoe, Apoo, Arf4, Arhgap39, Arid2, Arl15, Arrdc1, Aspg, Atad1, Atp1b1, Atp5f1a, Atp5f1c, Atp5mc2, Atp5pb, Atp5po, Atp6ap2, Bckdk, Bgn, Bkgd,
Bmp4, Bpnt1, Bri3, Btbd2, Bzw1, C13h1orf115, C17h6orf62-ps1, C1qbp, Calm3, Canx, Ccdc47, Ccng1, Cd63, Cd74, Cdo1, Cela1, Ces1c, Cfl1, Chdh, Chpt1, Chst10, Cib1, Cisd3, Clcnka, Cldn3,
Cldn7, Clp1, Clta, Cltc, Cmpk1, Cnpy3, Coa5, Col4a1, Comt, Copa, Copg1, Cox5a, Cpeb4, Cpq, Cpt1a, Crat, Cryab, Cryz, Cs, Csad, Csrp1, Cstb, Ctbp1, Ctsd, Ctss,
Cux1-ps1, Cyb5a, Cycs, Cyp2e1, Cyp4a8, Cyp51, Cyp7b1, Dab2ip, Dazap1, Dcxr, Ddc, Ddx27, Degs1, Dgkg, Dhtkd1, Dio1, Dnaja2, Dpp4, Dsp, Dusp7, Echdc2, Echs1, Eci3, Eef1g, Efr3a,
Egf, Eif4g2, Eif5, Emc3, Epcam, Ephx1, Esd, Etnk1, Ewsr1, Ezr, F3, Fads1, Fam120a, Farp2, Fbp1, Fh, Fhl1, Fkbp5, Fmnl1, Fmo1, Fmo3, Folr1, Furin, Gal, Galm,
Galnt11, Gar1, Gatm, Gclc, Gclm, Gdi2, Ggh, Glb1, Gldc, Glmp, Glyatl2, Gnb1, Gpx3, Grn, Gsr, Gstm1, Gsta3, Gstp1, Gstt3, Haao, Hacl1, Hibadh, Hmga2, Hmgn1, Hnrnpa1, Hnrnpf,
Hsbp1, Id3, Idh3g, Il33, Itgb1, Itm2c, Ivns1abp, Kcna2, Kctd6, Kdelr1, Kiaa1191, Klf9, Pnp, Lamp1, Larp4b, Ldhb, Litaf, LOC100125365, LOC103690178, Lrp2, Lrpap1, Ltbp4, Lypla2, Lzts2, Macir,
Macroh2a1, Maf, Map2k1, Marchf6, Mgat3, Mgat4b, Mgp, Mgst1, Micos10, Mif, Minpp1, Mpst, Mrfap1, Mrps35, Msh2, Msrb1, Mtmr6, Myh9, Napa, Nat8f3, Ndel1, Ndufa3, Ndufaf8, Ndufb10, Ndufb11,
Nedd4, Nherf1, Ninj1, Nit1, Nme1, Nnt, Nploc4, Nqo1, Nr0b2, Nsf, Nsmce2, Nudt4, Odc1, P4hb, Pabir1, Pacsin2, Pam16, Pbld1, Pcbp1, Pccb, Pck1, Pdk2, Pecr, Pgam1, Pggt1b,
Pgk1, Pgrmc1, Phb2, Plau, Plekhb2, Plpbp, Pnpla2, Podxl, Popdc2, Ppfia4, Ppm1b, Ppp1r1b, Ppp2ca, Ppp2r1b, Ppp3r1, Prdx1, Prodh1, Prss8, Psma1, Ptcd3, Ptpn11, Pttg1ip, Pxmp4, Pyroxd2, Rab11b,
Rab11fip5, Rack1, Rad23b, Rbm39, Rela, Rere, RGD1564906, Rhoa, Rhot1, Rmnd5a, Rnasek, Rnf10, Rnf5, Rock2, Rpl29, Rpl6, Rps15, Rps8, Rraga, RT1-Da, Rtl8a, Sdcbp, Sec11a, Sec31a, Selenbp1,
Serp1, Sgta, Slc13a2, Slc17a5, Slc19a1, Slc22a2, Slc22a5, Slc25a10, Slc25a25, Slc25a3, Slc25a33, Slc27a2, Slc2a2, Slc35b4, Slc35e3, Slc37a4, Slc38a2, Slc38a3, Slc3a2, Slc48a1, Slc4a4, Slc6a8, Slc7a7, Slc7a9, Slc9a3,
Slpi, Smad4, Smad5, Smagp, Smim7, Smpd1, Snx3, Snx5, Sod1, Sparc, Spp1, Spp2, Srsf5, Stard7, Stx7, Sult1a1, Sult1c2a, Sumo3, Swi5, Sypl1, Tacr1, Taldo1, Tgm2, Tmbim6, Tmed10,
Tmed2, Tmem150a, Tmem252, Tns1, Tomm22, Tpm4, Tpt1, Tram1, Trpc4ap, Tsc22d3, Tsn, Tst, Txnip, Ube2l3, Ube2z, Ubqln1, Ugdh, UGT1A6, Umod, Unc5a, Unc93b1, Upb1, Uso1, Usp2, Vdac2,
Wbp2, Wdfy1, Wdr83os, Ybx3, Ywhag, Zc3h15-ps3

Down-regulated or lower (218):
Stt3b, Dcn, Tmem50a, Hspa5, Polr2f, Rnf128, Psmd4, Rps20, Mrpl32, Fat1, Psmc2, Cops9, Map3k12, Nlgn2, Psmb7, Fmc1, Plat, Krt7, Bsg, Rps19, Ltap1, Kifap3, Tmem256, Polr2g, Fbln5,
Igfbp5, Mxd4, Adora3, Nubp1, Tmem204, RGD1565157, Urod, Aspa, Thnsl2, Gpm6a, Dram2, Ppa1, G6pc1, Bola1, Psma6, Rpl35a, Washc3, Trappc6a, Dnpep, Mrpl9, Dnajc15, Pdcd6ip, Commd6, Atp5mc3, Pacc1,
Rnls, Acss2, Cox7b, Psmb3, Tmem134, Mrpl43, Fahd2a, Cdc42, Chchd3, Sostdc1, Iah1, Bend5, Scn4a, Atp6v1f, Ctsh, Mrps23, Defb1, Mmp2, Mrps30, Ndufb8, Crb3, Sdhd, Tubb4b, Mrps7, Grpel1,
Rpl32, Pts, Gpr21, Bnip3l, Babam2, Uqcrc2, Lage3, Anxa1, Scnm1, Atp2b1, Taf13, Tyrobp, Hspa8, Osgin1, Trappc5, Atp6v0b, Tmpo, Fbxo9, Dpp7, Fth1, Dus1l, Mrps25, Uqcrh, Gsta2, Mrpl53,
Tmem11, Banf1, Rbis, Calml4, Nedd8, Rpsa, Slc7a12, Tmed7, Cisd1, Samm50, LOC690109, RGD1563521, Rbbp7, Col4a5, Cltrn, Pgcka1, Selenow, Cbs, Ciapin1, Nudt18, Ccdc126, Selenoh, Naxd, Wtap, Uqcc2,
C1galt1c1, Vdac3, Use1, Mrpl18, Nme2, Mrpl52, Enpep, S100a16, Zfand6, Rhoc, Cops4, Mrps33, Cope, Churc1, Vps25, Sptbn1, Hbs1l, Tagln, Psmb10, Map4k3, Rps17, Timm10, Ctsf, Mrpl16, Gc,
Cox14, Ndufv2, Tgoln2, Adamts1, Ndufa5, Hnrnpm, Cxxc5, Rpl12, Ncbp1, Prph, Acsm2, Cx3cl1, Prp2, Hspe1, Rpl23, Chmp5, LOC494529, Pfdn5, Timm8a1, Ibsp, Glul, Acat1, Irf2bpl, Glod5, Rab29,
Txn1, B3galnt1, Fxyd2, Dlc1, Alcam, Atp5mc1, Ran, Btf3, Acsl4, Tbca, Pop5, Marcks, Tmem223, Nap1l4, Tff3, Park7, Nptxr, Laptm4b, Slc25a30, Gadd45gip1, Rps6, Psph, Niban2, Sat2, Stn1,
Psma4, S100a4, Sumf2, Mgmt, Cdc50a, Slc22a1, Hrg, Sar1b, Rps10, Nrep, Selenof, Rpl39, Mcee, C18h18orf32, Uba2, Psme1, Mrpl15, Cmbl
